Organism: Mus musculus
Source: Enrichr library HDSigDB Mouse 2021
Set type: gene signatures collected for Huntington's disease research
Resource: https://www.hdinhd.org/

Genes (663):
Dennd6b Kat6a Kcnk4 Klf3 Dgkz Rnf20 Nudt12 Nhs Sema6b Rab12 Smad9 Sulf2 Taok1 Npm1 Entpd2 Lpcat4 Ewsr1 Actr3 Rnf19a Crb1 Selenok Ddhd1 Ptpn5 Rbfox3 Pggt1b
Panx2 Ppargc1b Ypel1 Ssr3 Krr1 Golim4 Bdh2 Kcnh3 Tcf4 Arid2 Pcdhac2 Apba1 Dubr Ppm1k Crtap Cep85l Fam181b Cwc27 Nub1 Aifm3 Prdm16 Poc1b Acap3 Fbxl16 Rab28
Lman1 Tlcd5 Ptpn14 Gid8 Gtf3c6 Ncs1 Nfib Il17d Dhfr Brsk2 Ino80d Snx5 Fkbp11 Pik3c2a Cdk13 Mbnl3 Gstm2 Ppp4r2 Uhrf1 Tmem229b Zbtb45 Rbak Raver2 Fcho2 Camta1
Psat1 Tle4 Flt4 Sox6 Arhgap42 Gas5 Arhgef7 Gopc Gmcl1 Dcp1b Aasdh Fam228b Dis3l2 Slc25a48 Ttc17 Rev3l Slfn5 Lcorl Kansl1 Mga Fbxl18 Pnisr Bbx Fbxo16 Epc1
Cxxc5 Paqr8 Frmd6 Mtpap Prrt1 Cmbl Disp1 Slc44a2 Scaf11 Hnrnpd Arb2a Camk2d Elapor1 Sav1 Pcyt1a Relch Nbas B3gat2 Npas3 Arhgap5 Lrrc73 Ing3 Btbd7 Phactr3 Nipbl
Ccdc152 Gprc5b Fahd2a St7l Mtarc2 Coa5 Dscaml1 Syngap1 Lrp10 Slc38a9 Sfpq Pan3 U2surp Calcoco2 Rabl6 Rsu1 Ogfrl1 Rnf182 Gask1b Ttc9b Mast4 Dipk2a Zfhx3 Cox15 Pcgf5
Arrb1 Tmem150c Kctd15 Trnp1 Prkg1 Cox16 Armc8 Zdhhc23 Fam167a Rfx7 Zfp62 Ccdc59 Cacna1e Epb41l4b Svip Smad5 Hid1 Mthfd2l Elk4 Fam221a Dusp8 Adcyap1r1 St6galnac3 Mob3b Mgme1
Cdc26 Plin5 Trmt13 Trps1 Lratd1 Tfcp2l1 Sowaha Slc32a1 Kmt5b Phyhd1 Eif2ak4 Lix1 Diaph3 Tatdn3 Nat8l Rasd2 Ankdd1a Pou3f2 Lsamp Son Arhgap20 Lrig2 Fign Lypd6 Adhfe1
Garem1 Bcl11b Neto1 Snrpn Cfap410 Klhl5 Leprot Rspo4 Adam23 Fstl5 Pacrgl Serf2 Galnt4 Sptbn4 Cntnap3 Crebzf Ston2 Ccar1 Ctxn1 Golt1a Gpc6 Asphd2 Trim13 Nlgn2 Parp11
Zc3h18 Tmem256 Arl6ip6 Tiam2 Rps6ka6 Yap1 Fgd4 Igdcc4 Ankib1 Dcakd Prkd3 Hmgb1 Osbpl11 Snapin Prkar2a Stard7 Txnl1 Nsmce1 Fbxl3 Uba6 Fam204a Mta3 Tpbgl Tmem107 Usf3
Ripor1 Inf2 Styx Mon1b Ska2 Nin Znrf1 Psd2 Aida Kmt2c Rai1 Ptar1 St7 Dok6 Nktr Pla2g12a Acbd5 Pacs1 Ak4 Masp1 Ttc14 Hnrnpr Plppr5 Crebrf Pax6
Tcf7l2 Lifr Susd4 Gfm2 Stx1b Tmem267 Farp1 Wtap Agpat5 Efr3b Osgepl1 Shisa7 Nfia Znrf3 Prkaa1 Rfx4 Ap1m1 Plxna2 C1qtnf4 Zbed6 Polk Phospho2 Gigyf2 Phkb Ppara
Rassf4 Fkbp14 Igsf9b Glis3 Amer2 Tmem237 Gpr180 Rbbp4 Lpp Cald1 Fibin Rilpl2 Inip Rora Glyctk Spire1 Dpy19l2 Ralgapa2 Ncdn Slc15a4 Angptl1 Parp8 Zbtb33 Mylk Hif3a
Rorb Aqp4 Neo1 Pdzd4 Dnajc1 Pfkfb2 Ptpn23 Tead1 Kifc2 Kctd20 Llph Pde11a Entr1 Dhx30 Adgrv1 Bclaf3 Dach2 Zbtb20 Septin2 Zc3h12c Usp47 Oma1 Daam1 Foxo3 Apcdd1
Maml2 Sec22c Tmem204 Rmdn1 Foxp1 Synpo Stk33 Gna13 Kcnip2 Jmy Usp34 Crls1 Slc14a1 Fiz1 Cpeb4 Taf15 Hbp1 Nadk2 Asxl2 Klhl24 Dab2ip Enah Apool Pon2 Rasl10b
Zbtb41 Mypop Erich3 F5 Mllt1 Clk4 Dcaf12 Rpl22l1 Dnal1 Rnf123 Slc22a3 Dcaf12l1 Nebl Ago2 Tgfbr3 Rftn2 Rnf135 Kdsr Kif1b Fgfr1op2 Insyn1 Stt3b Kif5a Tnrc6b Marchf4
Ergic2 Rhobtb3 Ube2t Zhx1 Kctd6 Khdrbs3 Ltbp3 Bhlhe23 Resf1 Prpf38a Hes6 B4galnt4 Sez6l2 Arhgef26 Clip3 Stx17 Mapda Fbxo8 Sh2d5 Tmem63c Tbcd Adcy5 Stau2 Afdn Sdk2
Ccdc14 Sp4 Smad4 Map3k13 Lyrm2 Ppid Gpatch2l Eif4ebp2 Usp53 Shank3 Ubxn2a Magee1 Mib1 Ttyh3 Cox20 Megf10 Hdhd2 Vps13c Fhdc1 Tgfb2 Repin1 Pirt Asph Cyth3 Ankrd29
Zfyve28 Gm773 Nmd3 Thoc2l Dcaf12l2 Igfbpl1 Ipo8 Hepacam Naa25 Krtcap2 Mvb12a Cybrd1 Ttbk1 Pcdhb22 Zbtb34 Oard1 Npl Ice2 Mknk1 Slc35f3 Pigm Sumf2 Ccdc50 Il17rb Sdccag8
Wipf3 Bloc1s5 Lrrc7 Daglb Numb Synpo2 Slc16a9 Bmpr1b Rassf8 Phactr2 Mtmr3 Pitpnm2 Pmp2 Anapc4 Gkap1 Nsun6 Shisa9 Galnt15 Rfx3 Wnk2 Rnpc3 Zgrf1 Sall1 Rbm17 Rem2
Otos Gli3 Taf1d Scamp4 Zdhhc21 Tmtc1 Akt3 Itgb8 Mkx Spatc1l Arid1b Polr3e Pnkd Ap2a1 Map3k2 Cwf19l2 Itpkb Smad1 Mzt1 Zfyve21 Cdc42se1 Ankrd44 Mrpl27 Msi2 Dnajc5
Plekhh2 Cdca7 Slc15a2 Sp1 Nucks1 Rp9 Mgat4a Fmnl2 Fnip1 Stox1 Cntrl Nln Ash1l Slc7a2 Il17rd Katnbl1 Lats2 Qser1 Syt3 Spx Twsg1 Lonrf3 Cab39l Glg1 Wac
Ifngr1 Maco1 Papln Cplx1 Dctn4 Cacna1c Cpne5 Anks1b Mbd6 Rrm2b Tmem14c Zcchc7 Celf4 Cdk6 Rab34 Golm2 Ap1s2 Yme1l1 Rab10 Lin52 Ccnt1 Slc25a36 Irag1 Scn8a Sptbn1
Dtna Samd4b Mif4gd Ppp1r9b Slc18b1 Egln3 Scrt1 Zfp91 Ulk4 Chdh Acss1 Neto2 Dennd6a Ubn2 Ccdc3 Dgat2 Pou2f1 Fbll1 Rab11fip4 Ltn1 Srsf4 Ndufa10 Pwwp2b Pogk Srek1
Ndufs8 Kctd18 Nudt14 Gask1a Obscn Ercc4 Dpy19l4 Ppm1a Celf5 Zmat3 Asb6 Fmn2 Dpp10 Lhfpl4 Asap1 Mettl16 Kif9 Chd2 Gspt1 Syt7 Slc25a18 Asxl1 Fkrp Uqcrc2 Pald1
Rexo1 Eif4e3 Chrm1 Mdm4 Tmem216 Atf7 Zc3h12b Arnt Gng12 Tshz2 Prkcg Serbp1 Wdr11 Snhg5 Zbtb10 Ap1g1 Fam199x Chrnb2 Cops9 Lrrtm1 Creb1 Slc24a4 Herpud2 Tapt1 Irf2bp2
Fndc10l Yjefn3 Acss3 Onecut2 Zfas1 Sspn Gabrg1 Agap2 Ak3 Chd9 Esco1 Cfap97 Fam120c

Gene set: HD Grade 4 Markers In Human Caudate Nucleus (HG-U133B) GSE3790
Study: GSE3790
